# BRD-K44652183_4-(3-benzyl-1-methyl-6-oxo-2-thioxo-2,3,6,7-tetrahydro-1H-purin-8-yl)butanoic acid KAJ-10_VCAP_24.0_h_10.0_um

Organism: Homo sapiens
Source: Harmonizome dataset LINCS L1000 CMAP Signatures of Differentially Expressed Genes for Small Molecules
Set type: small molecule perturbation
Association: gene-small molecule associations by differential expression of gene following small molecule perturbation
Measurement: gene expression by L1000 assay

Increased expression (24):
TCFL5, IGFBP7, COL1A2, NRN1, TUSC3, HBE1, SRPX, TMEM47, TSPAN3, TCTN1, NFIB, TRPV2, LDHB, NIBAN1, FN1, ZBTB18, FGF13, MT1E, ANXA2, CRIP2, PLK1, KRT5, 1060P11.3, FOS

Decreased expression (12):
MAP7 ATP2A3 SFRP4 MMP12 CDA SCD GLRX CHIC2 SOCS2 PCP4 PXDN SULF1
